# Tolazamide-1500 mg/kg in CMC-Rat-Heart-5d

Organism: Rattus norvegicus
Source: Enrichr library DrugMatrix
Set type: genes differentially expressed in rat or human cells and tissues after a compound
Resource: https://ntp.niehs.nih.gov/drugmatrix/

Up-regulated or higher (272):
Abcb10, Abcc1, Abi1, Abra, Acat1, Acsl1, Acta1, Adamts1, Add3, Adipor2, Adora3, Ahdc1, Ak3, Anp32a, Aoc3, Arhgef12, Atf3, Atp2b1, Atp5f1a, Baat, Bach1, Banf1, Bcr, Bmpr1a, Bmpr2,
Brd2, Ca3, Cacna2d1, Camk2g, Camk2n1, Casq2, Cavin1, Cavin3, Cblb, Ccdc86, Ccnd2, Ccng1, Ccnt2, Cd47, Cdc42, Cdc50a, Cdh13, Cdk19, Chd7, Cisd1, Cisd2, Cldnd1, Clic2, Clic5, Clp1,
Copz1, Coq9, Cox17, Cox8b, Cpd, Cpne3, Creg1, Csde1, Cul3, Cul5, Cxxc5, Cyp26b1, Cyp51, Daam1, Dab2ip, Dcn, Ddc, Ddx24, Ddx6, Desi2, Dkc1, Dlgap4, Dnajb9, Dusp7, Dyrk2,
Ebf1, Ednrb, Eef1b2, Egln1, Ehd4, Eif3a, Enpep, Enpp1, Eps8, Erg, Etf1, Fads3, Fam162a, Fam98a, Fitm2, Fkbp5, Folr1, Fyttd1, Galnt2, Gapvd1, Gatad2a, Gbe1, Gda, Gja1, Glod5,
Glul, Gnao1, Gpatch8, Gpc1, Gpr21, Gsk3b, Hacd2, Hddc2, Hectd1, Hip1, Hmga2, Hrg, Hspa5, Id1, Igfbp3, Igfbp5, Il6st, Inhbe, Ints13, Irf2bpl, Itga7, Itgb1bp2, Itm2c, Jade1, Jmjd1c,
Kcnk3, Klf4, Klf6, Klf7, Klf9, Kmt5a, Lamp1, Lamp2, Ldb3, Lman1, Lmo4, Loxl2, Lrp6, Macrod1, Maf, Magt1, Map3k12, Med1, Mef2a, Mgat3, Mpp1, Mrpl18, Mrpl43, Mrpl45, Msi2,
Msl2, Mtdh, Mtmr9, Mxd4, Myadml2, Mylk3, Myo9b, Mypn, Ndufb11, Nedd8, Nexn, Nf1, Nfib, Nlgn2, Npm1, Nsa2, Nt5e, Optn, Oxr1, P4ha1, Paics, Palm2akap2, Papola, Park7, Pcmtd2,
Pdia3, Pdk4, Pdlim5, Pecr, Pgap2, Phlda1, Plpp3, PMF31, Popdc2, Ppp1r3c, Ppp3ca, Prkaa2, Psma4, Psmd4, Pts, Pum1, Pxmp4, Qki, Rab12, Rab8b, Rabl6, Rasa1, Rbbp7, Rbm25l1, Rgs4,
Rgs5, Rnf166, Rock2, Rpl23, Rpl39, Rpp14, Rpp25l, Rps19, Rrad, Rtn4, Rxrg, Sc5d, Scn4a, Scn7a, Secisbp2l, Selenow, Sertad2, Sgcb, Sh3bgr, Slc25a30, Slc25a4, Slc35f5, Slc4a4, Slc6a18, Slc7a9,
Snw1, Spop, Srgn, Srrm2, Stat3, Stt3b, Stx4, Dst, Tacr1, Tcf4, Tcp1, Thada, Tmed7, Tmed9, Tmem263, Tnrc6a, Tns1, Tob2, Tor1aip1, Tpm2, Trappc5, Trio, Tsc22d2, Tsc22d4, Tsn,
Ttc28, Ttn, Tubb4b, Txlnb, Txnip, Ube2b, Ube2g1, Ube2g2, Ube2r2, Use1, Usf2, Usp2, Utp3, Vezf1, Vps51, Wbp1l, Wdfy1, Wdr37, Ybx1, Zbtb7a, Zdhhc20, Zeb1

Down-regulated or lower (328):
Acaa2, Acadl, Acadm, Acads, Acadvl, Acot13, Acss2, Actn2, Adamtsl4, Afg3l2, Agl, Agrn, Akr1a1, Akr1b1, Akt1, Akt2, Alas1, Alas2, Ankrd10, Apoo, Araf, Arf5, Arhgap21, Arid2, Arl2bp,
Arl8b, Atp5f1c, Atp5f1d, Atp5mc2, Atp5mc3, Atp5mf, Atp5pb, Atp5po, Atp6v1f, Babam2, Bckdk, Bola3, Bri3, Bsg, Btbd1, Btf3, Btg2, C1qbp, C20h6orf136, Ca14, Calm2, Cav1, Ccdc80, Ccni, Cd74,
Cfap20, Chchd3, Chpt1, Cidea, Ckm, Clns1a, Cltc, Clu, Coa5, Col4a1, Col4a5, Col6a3, Copa, Copb2, Cops9, Coq10a, Coq3, Cox18, Cox5a, Cox6a2, Cox7a2l, Cox7b, Cpt1b, Cpt2, Crat,
Cs, Csrp1, Csrp3, Cstb, Ctbp1, Cuta, Cycs, Decr1, Dennd5a, Depp1, Dhrs11, Dlat, Dnaja2, Dnpep, Dsp, Dusp3, Eci3, Ehd2, Eif4a1, Eln, Ezr, Fabp4, Fam120a, Fam89b, Fblim1,
Fitm1, Fth1, Fundc1, Gpx3, Grn, Grpel1, Gstp1, Guk1, Gypc, Habp4, Hacd1, Hadh, Hadhb, Hcfc1r1, Hhatl, Hk1, Hopx, Hprt1, Hrc, Hsbp1, Hspb7, Hspb8, Hspe1, Htra1, Htra3,
Ibsp, Idh3a, Idh3g, Immt, Inha, Kat2b, Kcnt1, Kdelr1, Kgd4, Kiaa1191, Kmt2b, Lage3, Lamb1, Lamb2, Lamtor1, Ldha, Ldhal1, Ldhb, LOC100125365, LOC100910973, LOC685548, LOC690109, Lrpprc, Ltbp4, Luc7l2,
Maf1, Man1c1, Marchf6, Mavs, Mbd3, Mcee, Mdh1, Mdh2, Mfn2, Mgp, Micos10, Miga2, Mims1, Mlip, Mlycd, Mmp15, Mpc1, Mpst, Mrpl17, Mrps14, Mrps16, Mrps23, Mrps33, Mrps35, Mrps9,
Msrb1, Mtx2, Mybpc3, Myh9, Myl3, Nap1l4, Ndrg4, Ndufa10l1, Ndufa5, Ndufb10, Ndufb5, Ndufb8, Ndufs2, Ndufs6, Ndufs7, Ndufv2, Nek7, Nek9, Ngdn, Nisch, Nme2, Nnt, Nploc4, Nr0b2, Nrep,
Nudt3, Nudt4, Obscn, Oxa1l, Pabir1, Pan3, Pcbp1, Pde4dip, Pdk1, Pdlim3, Pgam1, Pgk1, Phb2, Phldb1, Phpt1, Pitpnm1, Pklr, Plec, Pln, Pmp22, Pnpla2, Poglut3, Pole4, Polr2f, Ppif,
Ppp1cb, Ppp2r1b, Prdx1, Prdx2, Prph, Psma1, Psmb7, Psmd3, Psmd6, Psme1, Ptgr2, Ptpn11, Pttg1ip, Rab11b, Rack1, Raly, Rbm39, Rcan2, Rere, Retsat, Rhot1, Rmnd5a, Rpl10, Rpl29, Rps10,
Rps11, Rps15, Rps3a, Rps6, Rraga, Rtl8a, Samm50, Scoc, Scp2, Sdcbp, Sdf4, Sdhb, Sdhd, Sec31a, Selenof, Selenop, Septin2, Serf2, Sert1, Shank3, Sirt5, Slain2, Slc12a7, Slc25a20, Slc25a3,
Slc48a1, Slc4a1ap, Slc4a3, Sln, Smad5, Smim7, Smpd1, Smtn, Snx3, Snx33, Sorbs1, Sparc, Sparcl1, Spink8, Sptbn1, Srsf11, Stard7, Strn4, Sub1, Sypl1, Tarbp2, Tfam, Tfrc, Timm10, Tln1,
Tmcc2, Tmem126a, Tmem14c, Tmem184b, Tmem38a, Tmem50b, Tmem65, Tmem82, Tnni3, Tnni3k, Tpm1, Tpt1, Trak2, Tspan12, Ttc1, Txndc15, Ucp2, Ugp2, Uqcrc2, Uqcrh, Vdac2, Vdac3, Vegfb, Vim, Vps29,
Wdr13, Ybx3, Ypel3
